Gene set: Differentially Expressed Genes In HdhQ111 Mice Treated With Htt ASOs Vs Control GSE97101
Species: Mus musculus
Database: Enrichr library HDSigDB Mouse 2021
Study: GSE97101
Set type: gene signatures collected for Huntington's disease research
Resource: https://www.hdinhd.org/

Genes (27):
- Angpt2 (angiopoietin 2)
- Cd93 (CD93 antigen)
- Dpp4 (dipeptidylpeptidase 4)
- Eln (elastin)
- Gbp2b (guanylate binding protein 2b)
- Hif3a (hypoxia inducible factor 3, alpha subunit)
- Icam1 (intercellular adhesion molecule 1)
- Ifi44 (interferon-induced protein 44)
- Ifit1bl1 (interferon induced protein with tetratricpeptide repeats 1B like 1)
- Ifitm2 (interferon induced transmembrane protein 2)
- Il2rg (interleukin 2 receptor, gamma chain)
- Irf7 (interferon regulatory factor 7)
- Lgals9 (lectin, galactose binding, soluble 9)
- Nlrc5 (NLR family, CARD domain containing 5)
- Nos2 (nitric oxide synthase 2, inducible)
- Oas2 (2'-5' oligoadenylate synthetase 2)
- Piezo1 (piezo-type mechanosensitive ion channel component 1)
- Rasl11a (RAS-like, family 11, member A)
- Scube2 (signal peptide, CUB domain, EGF-like 2)
- Slc38a5 (solute carrier family 38, member 5)
- Slc40a1 (solute carrier family 40 (iron-regulated transporter), member 1)
- Slfn5 (schlafen 5)
- Tbx1 (T-box 1)
- Tek (TEK receptor tyrosine kinase)
- Unc45b (unc-45 myosin chaperone B)
- Ushbp1 (USH1 protein network component harmonin binding protein 1)
- Zbp1 (Z-DNA binding protein 1)
